Organism: Homo sapiens
Source: Harmonizome dataset LINCS L1000 CMAP Signatures of Differentially Expressed Genes for Small Molecules
Set type: small molecule perturbation
Association: gene-small molecule associations by differential expression of gene following small molecule perturbation
Measurement: gene expression by L1000 assay

Increased expression (53):
TFAP2B, CDC25B, SAT1, XBP1, KIF14, TSPAN13, FKBP1B, ACSL3, HES1, BIRC5, ANXA5, KDELR3, NPY, MIR22HG, KIF5B, CCNA2, TIMP3, IL7R, GOLT1B, CDKN1A, RAB1A, PDGFA, CALU, MMD, RPL37A,
SLC26A2, 1060P11.3, SERPINA3, DDIT4, NAT1, LPXN, GLRX, NEK2, CD24, AKR1C2, COPB2, HIGD1A, COMP, KRAS, RTN4, MALL, TRAM1, PLK1, F3, SCD, EDEM1, SERPINA5, LDLR, AKR1C1, WIPI1,
ELL2, SCGB2A2, ORMDL2

Decreased expression (51):
- ACKR3 (atypical chemokine receptor 3)
- ADGRL1 (adhesion G protein-coupled receptor L1)
- CCDC85B (coiled-coil domain containing 85B)
- CD320 (CD320 molecule)
- CDK1 (cyclin dependent kinase 1)
- CDK4 (cyclin dependent kinase 4)
- CLU (clusterin)
- COL3A1 (collagen type III alpha 1 chain)
- DNPH1 (2'-deoxynucleoside 5'-phosphate N-hydrolase 1)
- ENTPD1 (ectonucleoside triphosphate diphosphohydrolase 1)
- FABP5 (fatty acid binding protein 5)
- GAS1 (growth arrest specific 1)
- HLA-DQB1 (major histocompatibility complex, class II, DQ beta 1)
- IGF1 (insulin like growth factor 1)
- IGFBP3 (insulin like growth factor binding protein 3)
- IL1R2 (interleukin 1 receptor type 2)
- IMPDH2 (inosine monophosphate dehydrogenase 2)
- ITM2A (integral membrane protein 2A)
- KCNJ2 (potassium inwardly rectifying channel subfamily J member 2)
- LIG1 (DNA ligase 1)
- LRPPRC (leucine rich pentatricopeptide repeat containing)
- MCM2 (minichromosome maintenance complex component 2)
- MCM6 (minichromosome maintenance complex component 6)
- MRPS27 (mitochondrial ribosomal protein S27)
- MTA1 (metastasis associated 1)
- MTHFD1 (methylenetetrahydrofolate dehydrogenase, cyclohydrolase and formyltetrahydrofolate synthetase 1)
- MYC (MYC proto-oncogene, bHLH transcription factor)
- NAMPT (nicotinamide phosphoribosyltransferase)
- NAP1L1 (nucleosome assembly protein 1 like 1)
- NPM1 (nucleophosmin 1)
- NR2F2 (nuclear receptor subfamily 2 group F member 2)
- PCNA (proliferating cell nuclear antigen)
- PDGFRA (platelet derived growth factor receptor alpha)
- PFKM (phosphofructokinase, muscle)
- PLAAT4 (phospholipase A and acyltransferase 4)
- PLBD1 (phospholipase B domain containing 1)
- PLK2 (polo like kinase 2)
- PNMA8A (PNMA family member 8A)
- PSMB10 (proteasome 20S subunit beta 10)
- RARRES2 (retinoic acid receptor responder 2)
- SLC6A8 (solute carrier family 6 member 8)
- SRSF7 (serine and arginine rich splicing factor 7)
- ST7 (suppression of tumorigenicity 7)
- TARBP1 (tRNA guanosine 2 -O-methyltransferase TARBP1)
- TP53 (tumor protein p53)
- TRD (T cell receptor delta locus)
- TRDV3 (T cell receptor delta variable 3)
- TRIB1 (tribbles pseudokinase 1)
- UNG (uracil DNA glycosylase)
- VCAM1 (vascular cell adhesion molecule 1)
- ZFP36L1 (ZFP36 like 1 zinc finger CCCH-type)

Gene set: BRD-K62012036_GR-108_VCAP_24.0_h_10.0_um
